Organism: Homo sapiens
Source: Enrichr library LINCS L1000 Chem Pert
Set type: genes differentially expressed after treatment with a drug or compound
Resource: https://clue.io/

Up-regulated or higher (84):
- UBR7 (ubiquitin protein ligase E3 component n-recognin 7)
- PTGES (prostaglandin E synthase)
- DTNA (dystrobrevin alpha)
- SLC5A6 (solute carrier family 5 member 6)
- RABEPK (Rab9 effector protein with kelch motifs)
- CYP51A1 (cytochrome P450 family 51 subfamily A member 1)
- APBA1 (amyloid beta precursor protein binding family A member 1)
- ITCH (itchy E3 ubiquitin protein ligase)
- MSX1 (msh homeobox 1)
- DPH2 (diphthamide biosynthesis 2)
- RBCK1 (RANBP2-type and C3HC4-type zinc finger containing 1)
- ITGB4 (integrin subunit beta 4)
- TRPM3 (transient receptor potential cation channel subfamily M member 3)
- DYRK1B (dual specificity tyrosine phosphorylation regulated kinase 1B)
- AHCYL2 (adenosylhomocysteinase like 2)
- NPHP4 (nephrocystin 4)
- FHL1 (four and a half LIM domains 1)
- ATP2C1 (ATPase secretory pathway Ca2+ transporting 1)
- PPIC (peptidylprolyl isomerase C)
- ARID5B (AT-rich interaction domain 5B)
- MTMR7 (myotubularin related protein 7)
- ITGA2 (integrin subunit alpha 2)
- TM6SF1 (transmembrane 6 superfamily member 1)
- GLUL (glutamate-ammonia ligase)
- NR4A3 (nuclear receptor subfamily 4 group A member 3)
- HTR5A (5-hydroxytryptamine receptor 5A)
- C1orf35 (chromosome 1 open reading frame 35)
- HS3ST3A1 (heparan sulfate-glucosamine 3-sulfotransferase 3A1)
- BTBD2 (BTB domain containing 2)
- TCF12 (transcription factor 12)
- FBXO9 (F-box protein 9)
- CCDC144A (coiled-coil domain containing 144A)
- BUB1 (BUB1 mitotic checkpoint serine/threonine kinase)
- BMP10 (bone morphogenetic protein 10)
- INF2 (inverted formin 2)
- LOX (lysyl oxidase)
- FGF14 (fibroblast growth factor 14)
- CAPN10 (calpain 10)
- CCNB2 (cyclin B2)
- CTSE (cathepsin E)
- EMG1 (EMG1 N1-specific pseudouridine methyltransferase)
- HAVCR1 (hepatitis A virus cellular receptor 1)
- ME2 (malic enzyme 2)
- IER3IP1 (immediate early response 3 interacting protein 1)
- NPY (neuropeptide Y)
- ARIH1 (ariadne RBR E3 ubiquitin protein ligase 1)
- LAP3 (leucine aminopeptidase 3)
- GFUS (GDP-L-fucose synthase)
- MT1G (metallothionein 1G)
- IGKC (immunoglobulin kappa constant)
- CLDN18 (claudin 18)
- TRIM13 (tripartite motif containing 13)
- PPFIBP2 (PPFIB scaffold protein 2)
- PKLR (pyruvate kinase L/R)
- HUS1 (HUS1 checkpoint clamp component)
- ADH5 (alcohol dehydrogenase 5 (class III), chi polypeptide)
- GNAQ (G protein subunit alpha q)
- ASB4 (ankyrin repeat and SOCS box containing 4)
- MAP2K2 (mitogen-activated protein kinase kinase 2)
- TAF6 (TATA-box binding protein associated factor 6)
- NOS2 (nitric oxide synthase 2)
- KATNA1 (katanin catalytic subunit A1)
- PATJ (PATJ crumbs cell polarity complex component)
- NBR1 (NBR1 autophagy cargo receptor)
- IL16 (interleukin 16)
- PPIA (peptidylprolyl isomerase A)
- P2RY2 (purinergic receptor P2Y2)
- NAP1L1 (nucleosome assembly protein 1 like 1)
- XK (X-linked Kx blood group antigen, Kell and VPS13A binding protein)
- ARFIP1 (ARF interacting protein 1)
- FRZB (frizzled related protein)
- MEIS3P1 (Meis homeobox 3 pseudogene 1)
- CXCR4 (C-X-C motif chemokine receptor 4)
- COCH (cochlin)
- ZNF451 (zinc finger protein 451)
- ADRA2B (adrenoceptor alpha 2B)
- NCR3 (natural cytotoxicity triggering receptor 3)
- CXCR5 (C-X-C motif chemokine receptor 5)
- POU3F2 (POU class 3 homeobox 2)
- PSG1 (pregnancy specific beta-1-glycoprotein 1)
- NPAS2 (neuronal PAS domain protein 2)
- CDC23 (cell division cycle 23)
- NQO2 (N-ribosyldihydronicotinamide:quinone dehydrogenase 2)
- LGI1 (leucine rich glioma inactivated 1)

Down-regulated or lower (74):
ABCA5, ABHD5, ADCK2, ADGRB3, AGO1, AK2, AKT1, ALX3, AMIGO2, AMZ2, ANO10, API5, ARHGAP25, ARHGAP33, ARHGAP35, ARID4B, ARMC9, ASAP3, ATP2A3, ATP2C1, ATXN7L1, AVIL, BGN, BLNK, BLOC1S1,
BTC, C9, CARMIL1, CASP10, CCL5, CD207, CD47, CDHR1, CDKN2D, CHMP1B, CLDN7, CLEC4M, CLN5, CMAS, DLGAP4, DNAJC4, EGFR, EGR1, EHMT1, EN1, ESS2, FDFT1, FGFR2, GABRP, GAPDH,
GDPD5, GLRX, GTF2E2, HESX1, HNRNPM, IL27RA, KIF14, MELK, MIF, NMT1, NPR2, NPY4R, NR3C1, PIK3R3, PIP4K2B, PMAIP1, PROS1, PTK2B, RAC2, SYK, TAF7L, TMCO1, TSPAN4, XBP1

Gene list: CPC018 A549 6H-diflorasone diacetate-10.0
